# CPC018 SKB 24H-BRD-K77830450 (forskolin)-10.0

Organism: Homo sapiens
Source: Enrichr library LINCS L1000 Chem Pert
Set type: genes differentially expressed after treatment with a drug or compound
Resource: https://clue.io/

Up-regulated or higher (54):
- KDR (kinase insert domain receptor)
- ANKRD12 (ankyrin repeat domain 12)
- NFIB (nuclear factor I B)
- INF2 (inverted formin 2)
- CCDC15 (coiled-coil domain containing 15)
- HSD17B12 (hydroxysteroid 17-beta dehydrogenase 12)
- RASA1 (RAS p21 protein activator 1)
- MISP (mitotic spindle positioning)
- EPHX2 (epoxide hydrolase 2)
- TDRD3 (tudor domain containing 3)
- ING1 (inhibitor of growth family member 1)
- CYSLTR2 (cysteinyl leukotriene receptor 2)
- EP300 (EP300 lysine acetyltransferase)
- ERG28 (ergosterol biosynthesis 28 homolog)
- SMC3 (structural maintenance of chromosomes 3)
- IFT81 (intraflagellar transport 81)
- CRBN (cereblon)
- CCDC91 (coiled-coil domain containing 91)
- APOBEC3B (apolipoprotein B mRNA editing enzyme catalytic subunit 3B)
- AGRN (agrin)
- ASAP3 (ArfGAP with SH3 domain, ankyrin repeat and PH domain 3)
- CHRD (chordin)
- TMEM267 (transmembrane protein 267)
- IMPG1 (interphotoreceptor matrix proteoglycan 1)
- COMT (catechol-O-methyltransferase)
- STAMBP (STAM binding protein)
- NOC2L (NOC2 like nucleolar associated transcriptional repressor)
- ETF1 (eukaryotic translation termination factor 1)
- CD81 (CD81 molecule)
- ALG8 (ALG8 alpha-1,3-glucosyltransferase)
- GRIN1 (glutamate ionotropic receptor NMDA type subunit 1)
- CAST (calpastatin)
- CYP1A2 (cytochrome P450 family 1 subfamily A member 2)
- PDHX (pyruvate dehydrogenase complex component X)
- AURKA (aurora kinase A)
- IQGAP1 (IQ motif containing GTPase activating protein 1)
- ACTL7A (actin like 7A)
- HNRNPH2 (heterogeneous nuclear ribonucleoprotein H2)
- IER3 (immediate early response 3)
- LOC100170939
- PGM1 (phosphoglucomutase 1)
- CASKIN2 (CASK interacting protein 2)
- MTCL1 (microtubule crosslinking factor 1)
- RPAP1 (RNA polymerase II associated protein 1)
- BNC2 (basonuclin zinc finger protein 2)
- CLIC4 (CLIC family member 4)
- SYNRG (synergin gamma)
- IFRD1 (interferon related developmental regulator 1)
- CLN3 (CLN3 lysosomal/endosomal transmembrane protein, battenin)
- ABCE1 (ATP binding cassette subfamily E member 1)
- APOBEC3A (apolipoprotein B mRNA editing enzyme catalytic subunit 3A)
- KCNAB1 (potassium voltage-gated channel subfamily A regulatory beta subunit 1)
- ADAP1 (ArfGAP with dual PH domains 1)
- CCKAR (cholecystokinin A receptor)

Down-regulated or lower (47):
PNLIPRP2, CYP2A7, AIMP2, IGFBP3, DLEC1, ZNF783, RUVBL1, IGFBP1, CCDC92, ZNHIT2, CDKN1B, H2BC8, ZSCAN12, CA4, ZPBP, BCLAF1, ADAMTS7, ZNF787, ASRGL1, TIMM17B, ZNF79, EP400, ABCA5, CCND1, ZNHIT3,
PIGB, CCL18, KIFBP, PLK1, CHRNA4, GABBR1, ZNHIT6, RARB, APEH, GFPT1, SLC5A6, PDE4DIP, ARHGAP25, NR2F6, GMNN, OAT, HDAC6, YKT6, AKR1C1, ABCA6, NAXD, ST3GAL6
